# Pro-B Baf3 Tyrosine Kinases GSE111292 3

Organism: Mus musculus
Source: Enrichr library RNAseq Automatic GEO Signatures Mouse
Set type: genes differentially expressed between conditions of a GEO RNA-seq study

Up-regulated or higher (250):
Ppp1r15a, Map4, Ier5, Jund, Erlin1, Clic1, Dmpk, Ets2, Reep3, Herc3, Junb, Azin1, Mid1ip1, Nabp1, Piga, Nupr1, Slc7a1, Adgre1, Iqgap1, Sri, Ube2h, Nme2, Ubc, Plin2, Btg1,
Il18rap, Hk3, Msn, Zbtb7b, Dusp4, Ddit4, Csprs, Niban1, Clec4e, Nfil3, Rpl12, Slc2a1, Epg5, Ypel5, Rbbp5, Cap1, Anxa1, Chka, Pla2g4a, Wars1, Atp6v1a, Fth1, Lonp1, Ddit3, Rhbdd1,
Nqo2, Lpp, Rbpj, Hspa5, Etf1, Ero1a, Srpk1, Tagln2, Zbtb7a, Osbpl8, Zfand2a, Dnajb9, Rrm2b, Slc7a11, Aars1, Neurl3, Actr2, Cebpg, Ywhaz, Pgam1, Laptm5, Dpep2, Myh9, Ywhag, Hmga1b,
Dut, Cyb5r1, Lmna, Spp1, Plxdc2, Arpc5l, Clec4d, Itpripl2, Lars1, Cebpb, Ciapin1, Gadd45a, Slc3a2, Ctsd, Taf15, Sh3bgrl3, Cd53, Aqp9, Leprotl1, Plec, Arhgdib, Phf20l1, Peak1, Spred1, Map3k3,
Anxa2, Ccr1, Arhgdia, Kdm6b, Ankrd11, Il4ra, Rtn4, Rbpj-ps3, Nfe2l1, Arf6, Eif1, Slc7a5, Adam9, Nars1, Nt5c3, Rasa1, Grn, Atf4, Asns, Plaur, Fosl2, Zyx, Gtpbp2, Stk40, Eaf1,
Hspa13, Wsb2, Pdia4, Plp2, Psmd14, Sgpl1, S100a11, Furin, Ifi27, Tes, Grina, Apobr, Lcp1, Capg, Gars1, Mcfd2, Avil, Rnh1, Myadm, Peds1, Tbc1d5, Plin3, Ftl1, Dennd4a, Zc3hav1,
Tlr4, Scpep1, Fnbp1, Klf6, Clic4, Bbc3, Mtap, Tcea1, Atf5, Vim, Mtdh, Hspa8, Cish, Hyou1, Lrp12, Cd69, Diaph1, Capza2, Slc2a3, Derl1, Reep5, Mtpn, Esyt1, Lgmn, Slc38a2,
Anxa5, Trpv2, Vmp1, Dip2a, Ghitm, Nucb1, Sell, Fzd4, Vat1, Resf1, Cers2, Glce, Csf1, Antxr2, Lgals1, Got1, Zswim8, Slfn4, Nfkbiz, Ndrg1, Dusp6, Sphk2, Dhfr, Tpm3, Cd200r1,
L1cam, Stk17b, Msh3, Actb, Actg1, Acot2, Tln1, Clcn5, Rbms1, Cndp2, Ifrd1, Tecpr1, Nek6, Hmox1, Cycs, Gpx4, Hspa9, Zdhhc21, Slc1a5, Itgav, Ehd2, Atp6v0c, Degs1, Sspo, Gvin2,
Eea1, Hmga1, Gfpt1, Septin9, Vasp, Entpd5, Fkbp1a, Reep6, Rnf11, Ccnd2, Cdkn1a, Arid5a, F2rl2, Gm15459, Atp6v0a1, Sqstm1, Txnip, Rnf213, Tmx3, Capn2, Creb5, Uqcrq, Mthfd2, Tgoln1, Trib3

Down-regulated or lower (250):
Abcb10, E2f8, Gpx1, Rps3a2, Fads2, Phka2, Slc25a23, Ksr1, Plek, Parp1, Ifngr1, Zfp652, Abca4, Tspo, Rpl15, Rps3, Arl4a, Kif11, Hba-a1, Mki67, Arsb, Spns2, Rpl18, Gm4631, Rpl37a,
Trgc4, Stat5a, Eif4b, Gfod1, Cmtm7, Fam107b, Gm9843, Pdzk1ip1, Creg1, Acss2, Cxcr4, Ptpn14, Tbc1d2b, Pdcd4, Pyroxd2, Apmap, Osbpl1a, Tmt1a, Heg1, Htra2, Rpl32, Aff3, Rsrp1, Mzt1, Btnl9,
Iqgap2, Hbb-bs, Mylk, Fhip1a, Retsat, Nfe2, Tex2, Noct, Spns3, Rpl18a, Slc18a2, Gclm, Dhcr7, Adgra3, Xylt1, Wrn, Scd2, Nin, Mc5r, Sesn1, Ttc3, Tgm2, Pfkm, AC149090.1, Rpl13,
Rab44, Gria3, Mtss1, Tap1, Rpsa, Klf1, Idh2, Rpl4, Mbtd1, Acin1, Gm10175, Rps6, Mcm6, Csgalnact1, Sla, Prkar2b, Dock8, Nsmaf, Nrros, Hjurp, Psme1, Rpl7, Irak3, Ift122, Abhd4,
Mxd4, Dnmt1, Pnisr, Ocrl, Muc13, Irag2, Rgl1, Dcaf8, Pcmt1, Myb, Myo6, Ptprj, Pcyox1l, Prodh, Ak3, Rin3, Gm11843, Wdr12, Ifitm1, Abca1, Rpl6, Osbpl3, Sipa1l1, Tal1, Msh2,
Ramp1, Oxa1l, Nadk2, Paqr8, Stard4, Eml3, E2f6, Stk24, Sh3kbp1, Spta1, Far2, Dpy19l1, Rab38, Sord, Col5a1, Smc4, Taf4b, Arrb1, Eif3h, Rpl23a, Ptprcap, Ube2v2, Muc6, Tfr2, Dapp1,
Cdca7, RP24-560O24.2, Supt16, Rab37, Asap1, Nedd4, Cd44, Ikzf2, Cep192, Slc38a6, Prkca, Arhgef40, Idi1, Lpin2, Gse1, Gypc, Scin, Pik3c2g, Svil, Zbtb16, Cpne2, Tnfaip8, Susd1, Gata1, Hnrnpa1,
Plac8, Psmb8, Tecr, Elp3, Dzip3, F10, Paics, Spn, Stab1, Eef2, Acsl1, Gng12, Lbh, Itpkb, Gss, P2rx4, Ptpn6, Rps18-ps6, Usp11, Rfc2, Add3, Ss18, Msh6, Itgb3, Ak4,
Tmem131l, Nme7, Tfdp2, Acaa2, Cux1, Klhl24, Tiam1, Rpl14, Idh3g, Nop53, Ddb1, Psmb9, Plxdc1, Chd8, Ripor2, Slc43a1, Naca, Pip5k1b, Rps14, Rpl22, Rps17, Ivns1abp, Rasgrp2, Fut7, Net1,
Glo1, Suclg2, Bnip3l, Tsc22d1, Abca2, Gda, Cracd, Tnfrsf14, Rpl11, Cks2, Ly6e, Arhgef18, RP23-281F13.1, Zfpm1, Idh1, Maml3, Patz1, Arfgap3, Runx1, Ajm1, Ces2g, Hectd1, Tap2, Pten, Itga4

Study: GSE111292
